RPS6KB1 knockdown 96h A549
Homo sapiens, Enrichr library L1000 Kinase and GPCR Perturbations

Set type: genes differentially expressed after knockdown, knockout, mutation or overexpression of the named gene
Resource: https://clue.io/

Up-regulated or higher (300):
ABHD8, ACHE, ACOT11, ADAM30, ADAMTS8, ADARB2, ADCY9, AFAP1, AMBP, ANKMY1, ANKRD2, APOE, ARR3, ASIC3, ATF7, ATXN2L, AURKC, AVPR1B, AVPR2, BCL2L10, BMP3, BMP8B, BOK, BRF1, BTN2A1,
BTN2A2, CACNA1E, CACNB1, CACNB2, CACNG1, CADM4, CAV3, CCDC40, CCDC70, CCR10, CDKL1, CDKL5, CEACAM4, CFAP410, CFHR4, CHRNA4, CHRNB1, CHRNB2, CHRNE, CLCN6, CLK3, CNTN2, COL14A1, COLQ, COQ7,
CPLANE2, CRYBA1, CRYBB3, CSF2, CSPP1, CST8, CTNNA3, CTRL, CUL2, CUL5, CYLD, CYP2A7P1, CYP7A1, DAPK2, DCHS2, DDO, DDR1-DT, DENND2A, DHX57, DISC1, DMPK, DMWD, DNAAF8, DNAH9, DNAI2,
DNAJA4, DOCK5, DOP1A, DPF3, DPYSL4, DRC3, DRD2, DRG2, DUSP26, DYRK1B, E2F2, EFR3B, EIF4G2, ELOC, ERC2-IT1, ETV3, ETV7, EVI5, EXTL1, FAM182B, FARP2, FKRP, FLJ20712, FNDC8, FOXB1,
FRMD4A, FSHR, FZD8, FZD9, GBX1, GDNF, GEMIN7, GFRA2, GFRA3, GLP1R, GNAO1, GNAS, GP9, GPLD1, GPR45, GPR50, GRIN2C, GRK1, GUCY2C, H3-4, HAP1, HIF3A, HNF1A, HRC, HSD17B3,
HSPB2, HTR3B, HYDIN, ICAM1, IKZF4, IL33R, IL5RA, INSL6, INSRR, IRGC, ITGB5, IVD, JPH2, KCNA2, KCNAB3, KCNE1, KCNH1, KCNH4, KCNJ14, KIF1C, KIFC3, KIR3DX1, KLF17P1, KLHL20, KLHL25,
KLHL35, KLK15, KREMEN2, KRT19P2, KRT37, KRT8, LCAT, LILRA2, LIM2, LIMK1, LINC01558, LOC100129648, LOC100130741, LOC100131510, LOC145678, LOC400084, LPAL2, LRP1B, LRRC3, LYZL6, MELTF, MGAT3, MKRN7P, MLL4, MRM1,
MROH7, MRTFA, MUSK, MVB12B, MYL7, MYLK3, MYOM1, NECTIN1, NENF, NEU2, NEURL1, NFIX, NKX3-2, NOL4, NOS1, NPFFR1, NPPB, NPY6RP, NR1I2, NT5M, NUDT7, OAZ2, ONECUT1, OPN1SW, OPRL1,
OR2H2, OR3A2, OSBPL7, OTULINL, P2RX2, PAX7, PCDHA5, PDGFB, PELP1, PHAF1, PHKG1, PHLDA3, PHLDB1, PI4K2A, PIN1P1, PIWIL2, PLCG1, PLXNB3, POPDC2, PPP1R2C, PRAMEF10, PRKN, RAC2, RASA3, RECQL4,
RFX2, RGS6, RPA4, RUNX2, S100A4, SDHB, SH3TC2, SIGLEC6, SIPA1L3, SIX6, SLC12A4, SLC13A2, SLC15A1, SLC18A3, SLC44A1, SLC49A3, SLC4A5, SLC5A7, SMG6, SNTB2, SNX1, SOAT2, SPAG7, SPHK2, SPPL2B,
SRSF10, ST7L, STK38, SYDE1, SYT12, TACR1, TCL6, TEX13A, TEX13B, TEX28, TLE6, TLL2, TMEM121, TMEM143, TMEM212, TNR, TNXB, TPSG1, TRBV10-2, TRIM15, TRIM46, TRPC3, TSPY1, TSR1, TSR2,
TSSK1B, TTC21B, TUBG2, UBE3A, UCP3, UNC5C, USP22, USP34, VIPR2, VSX1, WNT11, WSCD2, XCR1, ZBTB7A, ZFHX2, ZFR2, ZFTRAF1, ZNF174, ZNF324B, ZNF335, ZNF446, ZNF576, ZNF771, ZNF821, ZZEF1

Down-regulated or lower (300):
ABCF2, ADAM22, ADAM7, ADGRV1, ADIPOR1, ALKBH4, ANKEF1, ANXA2, AP3S2, AP4S1, ARK2N, ARSD, ASCC1, ATAD5, ATG13, ATP2B3, ATP6V0A2, ATP7B, BBS7, BEGAIN, BIRC5, BRCA1, BUD31, C14ORF56, C3orf36,
CACNG5, CAMK1G, CAMKK2, CAMTA1, CCNA2, CCNH, CDC25B, CDK19, CDK2, CDK7, CEACAM21, CEBPB, CEP72, CFL1, CHAF1B, CLOCK, CNKSR2, CNOT6, CRISP1, CRYZL1, CWF19L1, CYP19A1, CYP2R1, DAPK1, DCAKD,
DEFB126, DGKB, DGKE, DHFR, DHRS12, DLGAP2, DMC1, DONSON, DOP1B, DRD1, DUS4L, DYRK1A, EDC3, EDDM3A, EDRF1, EEF1A1, EEF1G, EIF4EBP2, EIF4ENIF1, ELK4, ELSPBP1, ERG, EXOSC2, EYA3, FAABTP,
FABP5, FAM13C, FAM204A, FAM76A, FASTKD4, FBXL8, FFAR2, FGF12, GABARAPL3, GABRG3, GABRR1, GAD2, GAN, GART, GCAT, GLE1, GLRX3, GMEB1, GNGT1, GPHN, GPX5, GRIK4, GRM6, GSTCD, GTF3C2,
GUCA1B, H2AC17, H2BC3, H4C4, HCN4, HEXA-AS1, HLCS, HMHB1, HPCAL4, HRH3, HTR1D, HUS1, IFT56, IGH, IL26, IL9, IRX4, ITGB4, JMJD7, KATNB1, KBTBD4, KCNJ4, KCNV1, KIF18A, KIF24,
KNL1, KRT24, LATS1, LDAH, LILRA6, LIN7A, LMAN2, LOC100507164, LY6G6E, LYPLA2P1, MAL, MAML3, MAP3K6, MAPK1IP1L, MAPK4, MARS1, MCM10, MCMBP, MED12, MED27, MICU1, MIEF1, MIR600HG, MOCS3, MSX2,
MTG1, MTMR3, MTREX, MUL1, MYCT1, NCAPG, NCAPH2, NCOA3, NDST2, NDUFAF5, NEIL3, NEUROD6, NFKB2, NHEJ1, NIPSNAP1, NOL10, NOL12, NR2F6, NSFL1C, NSUN7, NUDT2, NUP160, NUP188, OCLM, OIP5,
OR2B2, OR7C1, ORC5, PAICS, PCDH11X, PCDHGA10, PDE6H, PDS5A, PFDN1, PHGDH, PIGO, PKDREJ, PLCB1, PLSCR2, POLDIP3, POLG, PPIA, PPP2R5A, PREB, PREX2, PRICKLE3, PRIM2, PSMD4, PURG, PXMP2,
RAD17, RAD51, RAD51B, RALGAPA1, RARB, RASAL2, RASGRP2, RBM19, RBP3, RECQL5, RFC2, RFPL2, RGS7, RNASEH2B, RNF41, RNFT1, RNGTT, RNH1, RNLS, RORC, RPL10, RPL13, RPL21, RPL3, RPL32,
RPL34, RPL36A, RPS13, RPS14, RPS29, RPS3A, RRP1, RRP1B, RRP8, RTEL1, S100A5, SCN8A, SEMG1, SEMG2, SETDB1, SLC19A4P, SLC25A17, SLC30A5, SLC35A1, SLC66A3, SMAD6, SMARCA5, SNN, SNX13, SOX14,
SPAG11B, SPATA31C2, SPCS3, SRRM1, ST8SIA3, STX2, STX7, SUV39H2, SYN2, TAAR3P, TAF6L, TAF9, TASP1, TBC1D13, TBCE, TCHH, THAP7, THOC5, TMCO6, TMED10, TMEM50A, TMOD2, TNFRSF21, TPT1P8, TRAIP,
TRGV5, TRIP11, TRMT9B, TRPM1, TSC2, TTLL1, TTLL12, TTLL5, TUBGCP2, UBE2L3, UBE4B, ULBP1, UNKL, URB1, USP49, VAC14, VAX2, VPS26A, VPS26C, WDR59, WIPI2, ZKSCAN5, ZNF770, ZNF79, ZP2
